# NFE2L1 KO MOUSE GSE867 CREEDSID GENE 893 DOWN

Organism: Mus musculus (genes given as human orthologs)
Source: ChEA3 benchmark signatures
Content: genes that go down after a single transcription factor is knocked out, knocked down or overexpressed (GEO study)

Genes (178):
RPL36A, SNRNP25, RABAC1, PGLS, PSMD4, CLIC1, POLR2G, ALB, CD19, NR1I4, PSME2, MRPL24, HSPA8, HMBS, NME3, RPS28, UQCRH, ANAPC5, ENO3, RHD, NDUFS2, SESN1, CEL, APOE, RPS24,
EIF3D, RARRES2, FKBP8, CTSD, RPS19, CRIP1, GDPD3, C3, LGALS1, RPL6, RPL7A, GLRX3, CELA1, NDUFB9, IGHG1, PRSS2, RPL7, RPL3, HK1, VPS28, RPS26, RPL18, LYL1, RPS2, RPL27A,
PSMB9, DGKA, EMG1, NDUFA11, POMP, NUCLEOLIN, ARHGDIA, RACK1, MS4A1, PSMB6, C12orf57, RPL28, CD8A, RPS10, CTSZ, DSCAML1, ALAD, IDH3G, SNRPD2, EMP1, ATP5F1E, NEDD8, RPS23, HINT1, ERGIC3,
RPL21, CLTA, CTSA, STBD1, DNAAF10, ARHGAP45, CELA2A, RPS3, EIF3K, CD5L, HMOX1, H2AC6, LY6E, PRSS3P1, COX7A2, LSM4, EEF1D, SHISA5, UROD, CFP, SNX5, CD8B, ELOB, ATF4, NPC2,
ATP5PO, ATP5IF1, BPGM, PSMB8, RPS5, NDUFA5, MARCO, CST3, IGHG3, MRPS24, ESD, LY6D, COCH, EIF4A2, NHP2, GPS1, RPS7, MFGE8, CTSC, AURKAIP1, CCT7, RPLP1, PSMC3, CD79B, ADCK1,
ALDOA, AASS, RPS27A, CXCL13, NFE2L2, H3-3A, MRPL12, PSMB10, IGKJ1, TMEM160, RPL36, CCT5, DDIT4, COX5B, ATOX1, UQCR11, RPL8, UQCR10, IGK, RPL10A, RAC2, CD79A, MICOS10, RPS17, USE1,
FXYD5, RPL41, TSPO, CLU, PARK7, EIF3G, TMEM234, ALAS2, THY1, EIF3C, PUF60, RPLP0, NSA2, PTPRCAP, MRPL51, NOP56, COX7A2L, CTRB1, NOP53, LTB, TOMM7, RPL19, RPL13, RPL34, CHMP2A,
MRPL23, SLC4A1, BUD31
